# TRMT1L

Organism: Homo sapiens
Source: CM4AI KOLF21J CRISPRi Gene Perturbation Atlas, Harmonizome

Up-regulated genes (231):
ACE2, ACKR1, ADAM17, ADGRG7, AJUBA, AMBRA1, AMD1, ANGPTL8, ANKFN1, ANTXRL, APOBEC3H, AQP4, ARMCX3, ARSF, ASPA, ATG4A, ATXN7L2, AURKAIP1, AVL9, BDH2, BLNK, BMP3, C1QTNF9, C4orf51, CABCOCO1,
CASP2, CASP4, CATSPERT, CCDC85C, CCN3, CD33, CD34, CD40, CDSN, CEACAM8, CFAP184, CFAP97D2, CFHR3, CHRNA1, CIDEA, CLDN9, CLPSL2, CMPK2, COTL1, CRHR1, CRTAC1, CRYBA4, CRYBB2, CTSO, CYBC1,
DAP, DHRS4, DIRAS2, DKK4, DNAI2, DNASE1L3, DRP2, DUSP10, EDDM3B, EDN2, EGLN2, EGR2, EPHB3, EQTN, ERFE, FAM240A, FAM3D, FAM81B, FBXO40, FCF1, FOSB, FOXP3, FPR3, FSD2, GDF6,
GGTA1, GMFG, GOLGA6D, GOLGA8R, GPBAR1, GRM6, GSTM2, H2BC11, H2BW2, H3-4, HAMP, HGFAC, HLF, HPS1, HS3ST6, IKZF5, IL16, IL18R1, IL1B, IL1RN, IL40, IL5, INSYN2B, ISLR2, ITGAM,
IZUMO4, KCND3, KCNN4, KCNS3, KICS2, KLK2, MAGEB17, MAMLD1, MAZ, MKRN3, MLN, MMP19, MUC1, MUCL3, MYL3, MYOZ2, NAPEPLD, NAPSA, NEUROD4, NFILZ, NKD2, NKX6-3, NMBR, NR2F2, NRROS,
NTRK2, OCM, OCRL, OPLAH, OR4D9, OR51B5, OTC, OTOF, OXGR1, PAOX, PCDHA2, PCDHB15, PDZRN4, PGP, PIK3R6, PKD2L1, PLA2G1B, PLEK2, PLG, PNLDC1, PPP1R3A, PRDM12, PRG4, PRM1, PROB1,
PRSS33, PSCA, PTGER4, RABL2B, RASD1, RDH16, RHEB, RLN3, RNF17, RNF224, ROPN1L, RPGRIP1L, RPL12, RPS27, RPS6KA1, RSPH4A, RSPO3, RUFY4, SACK1C, SEL1L2, SEPTIN2, SERF1A, SERPINB8, SETSIP, SGCA,
SH3BP1, SIGLEC15, SIM1, SLC22A11, SLC24A5, SLC26A6, SLC40A1, SLC5A7, SLC6A1, SLC6A13, SLC7A10, SMCP, SOWAHB, SPATA31C1, SPEF1, SPRN, SST, STYXL2, TADA3, TARS2, TCHH, TCP11, TEKT1, TENT5D, TEX10,
TEX38, TGM6, THEM5, TIGD3, TLR5, TMCO2, TMEM132D, TMEM184A, TMEM86A, TMIGD2, TMPRSS11F, TNFRSF12A, TNFRSF19, TNFRSF9, TNFSF15, TNIP1, TREH, TRIM74, TRPM1, TRPV6, TSSK4, TTC29, UPK1B, UROC1, VPS4A,
VSX1, VWA3B, YWHAB, ZBTB18, ZCCHC9, ZIM2
